lymecycline
Homo sapiens, Harmonizome dataset LINCS L1000 CMAP Chemical Perturbation Consensus Signatures

Set type: small molecule perturbation
Association: gene-small molecule associations by differential expression of gene following small molecule perturbation
Measurement: gene expression by L1000 assay

Increased expression (4):
HMG20B, ZNF274, MFSD12, LEF1

Decreased expression (6):
CCNB1, EBNA1BP2, CASP10, DFFB, RCVRN, SHOX
